Organism: Homo sapiens
Source: Harmonizome dataset LINCS L1000 CMAP Signatures of Differentially Expressed Genes for Small Molecules
Set type: small molecule perturbation
Association: gene-small molecule associations by differential expression of gene following small molecule perturbation
Measurement: gene expression by L1000 assay

Increased expression (42):
1060P11.3, ASNS, BAG3, BHLHE40, BIK, CLU, CXCL8, CYP1B1, DDIT3, DDIT4, DIXDC1, DNAJB1, ELANE, GADD45B, GPC3, H2BC12, HMGCS1, HNRNPDL, HSPA1A, HSPA5, HSPA6, IER5, IRF1, JUN, LDLR,
NFKBIA, P4HA2, PPP1R15A, PTP4A1, PXDN, RGS2, RHOB, SFRP1, SH3YL1, SLC24A3, SLC2A3, SOX4, TACSTD2, TNFAIP3, TRIB3, TSPAN8, ZBTB20

Decreased expression (37):
- PI3 (peptidase inhibitor 3)
- GOLGA8B (golgin A8 family member B)
- ASPN (asporin)
- JPT1 (Jupiter microtubule associated homolog 1)
- PCK1 (phosphoenolpyruvate carboxykinase 1)
- NUSAP1 (nucleolar and spindle associated protein 1)
- ANXA6 (annexin A6)
- BCHE (butyrylcholinesterase)
- FCGBP (Fc gamma binding protein)
- HPGD (15-hydroxyprostaglandin dehydrogenase)
- LPAR6 (lysophosphatidic acid receptor 6)
- CD52 (CD52 molecule)
- POLR1D (RNA polymerase I and III subunit D)
- MRPL15 (mitochondrial ribosomal protein L15)
- YWHAE (tyrosine 3-monooxygenase/tryptophan 5-monooxygenase activation protein epsilon)
- CDK1 (cyclin dependent kinase 1)
- LYPLA1 (lysophospholipase 1)
- DPYD (dihydropyrimidine dehydrogenase)
- CXCL14 (C-X-C motif chemokine ligand 14)
- SPRR1A (small proline rich protein 1A)
- ECM1 (extracellular matrix protein 1)
- GREM1 (gremlin 1, DAN family BMP antagonist)
- PFDN5 (prefoldin subunit 5)
- AHCY (adenosylhomocysteinase)
- IFI6 (interferon alpha inducible protein 6)
- RNASE1 (ribonuclease A family member 1, pancreatic)
- NMU (neuromedin U)
- B3GNT1
- SDC2 (syndecan 2)
- PRDX3 (peroxiredoxin 3)
- HOPX (HOP homeobox)
- STAB1 (stabilin 1)
- ANPEP (alanyl aminopeptidase, membrane)
- ACTA2 (actin alpha 2, smooth muscle)
- GGH (gamma-glutamyl hydrolase)
- FABP4 (fatty acid binding protein 4)
- CTSB (cathepsin B)

Set: BRD-K41925105_-666_MCF7_6.0_h_10.0_um
